Gene set: LJP006 MCF7 24H-sorafenib-10
Species: Homo sapiens
Database: Enrichr library LINCS L1000 Chem Pert
Set type: genes differentially expressed after treatment with a drug or compound
Resource: https://clue.io/

Up-regulated or higher (59):
AARS1, ADIPOQ, ARHGEF2, ASNS, ATF3, ATF4, CBS, CCNG2, CEBPG, CLDN3, CPNE1, DCT, DDIT3, DDIT4, DUSP5, EIF1, EIF4EBP1, EPCAM, FBN2, FHL1, FOLR1, GADD45A, GADD45B, GARS1, GBP1,
GDF15, GYG2, H1-10, HMOX1, HSPB7, IFRD1, IGLL1, IRF1, KLF6, LOX, LYZ, MDK, MGLL, MTHFD2, NFIL3, NUPR1, PCK2, PHGDH, PSAT1, PSMB9, PSPH, S100A14, SARS1, SAT1, SHMT2,
SLC7A11, SNHG32, STAT5B, TPP1, TRIB3, TSC22D3, UPP1, WARS1, YARS1

Down-regulated or lower (34):
- E2F2 (E2F transcription factor 2)
- EPHB2 (EPH receptor B2)
- GINS2 (GINS complex subunit 2)
- ADD3 (adducin 3)
- TCN1 (transcobalamin 1)
- FEN1 (flap structure-specific endonuclease 1)
- RRM2 (ribonucleotide reductase regulatory subunit M2)
- ID4 (inhibitor of DNA binding 4)
- ATF5 (activating transcription factor 5)
- SPP1 (secreted phosphoprotein 1)
- MCM3 (minichromosome maintenance complex component 3)
- H2AX (H2A.X variant histone)
- ZWINT (ZW10 interacting kinetochore protein)
- ENC1 (ectodermal-neural cortex 1)
- SLC1A1 (solute carrier family 1 member 1)
- ADI1 (acireductone dioxygenase 1)
- MAP3K5 (mitogen-activated protein kinase kinase kinase 5)
- TOX3 (TOX high mobility group box family member 3)
- PRSS23 (serine protease 23)
- CDC25A (cell division cycle 25A)
- STMN1 (stathmin 1)
- NR2F2 (nuclear receptor subfamily 2 group F member 2)
- MYCBP (MYC binding protein)
- PBX3 (PBX homeobox 3)
- MEGF9 (multiple EGF like domains 9)
- DNAJA1 (DnaJ heat shock protein family (Hsp40) member A1)
- ABCD3 (ATP binding cassette subfamily D member 3)
- KCTD12 (potassium channel tetramerization domain containing 12)
- GATM (glycine amidinotransferase)
- LCMT2 (leucine carboxyl methyltransferase 2)
- KAT6B (lysine acetyltransferase 6B)
- BCL2 (BCL2 apoptosis regulator)
- HSPA8 (heat shock protein family A (Hsp70) member 8)
- CDH11 (cadherin 11)
